LJP008 PC3 24H-AZ20-3.33
Homo sapiens, Enrichr library LINCS L1000 Chem Pert

Set type: genes differentially expressed after treatment with a drug or compound
Resource: https://clue.io/

Up-regulated or higher (79):
JAG1, INHBA, CEACAM6, GRN, CLEC11A, ITGB5, PLPP3, DUSP4, NET1, H2BC21, GRWD1, PENK, ALDH6A1, KDM5A, HNMT, PNKP, AOPEP, DDR1, TXNIP, KRT19, SRRM2, FOLR1, PAN2, TPP1, CDKN1B,
PALLD, TGM2, OSBPL10, THBS1, CCN2, IRS2, NEAT1, TFF1, KAT6B, RAB13, SECISBP2L, RABAC1, SPATA20, TNFRSF21, AMIGO2, BASP1, RAMP1, H1-2, MARCKS, GREM1, ASMTL, PIK3IP1, TSPAN8, CCN1, IGHM,
IGFBP2, PRSS23, LGR4, ANK3, FAXDC2, EFNB2, WNK1, TSPAN13, ISOC1, SFRP1, ATP9A, TPD52L1, CCNG2, TIMP3, S100P, STK26, CPS1, POU2AF1, HBP1, PLCB4, GPATCH8, SF3B1, TOX, SERINC3, GATA6,
CD55, AGR2, MAFF, IRS1

Down-regulated or lower (73):
CKS2, NAMPT, KRT5, IMPA2, EGLN3, TF, COL1A2, CLEC2B, VDAC3, ENO1, SHC1, PDLIM1, PI3, HIRA, DMTF1, LMO4, FCER1A, ADM, CFB, TMT1A, HSPA14, TCTN1, OPN3, CA12, NOL3,
CYCS, SERPINA1, VGLL4, SERPINE2, CCR2, MYBL2, JCHAIN, MYBPC1, CCDC86, DDIT4, KRT23, CALML3, WARS1, MELK, NNMT, PLOD2, CENPU, TUBB2A, EIF5A, HILPDA, SNX10, GJA1, BID, IRF8, ZMYM2,
AK4, BNIP3, UCHL3, PELI1, MLLT11, DBI, CD163, S100A9, POLE2, MICU2, MPZL2, GGCT, AGT, ITM2A, CHI3L1, GAL, CASP1, FABP5, AKR1B10, LTF, COXFA4L2, MRPL57, PFN2
